Gene list: CRCGN015_MCF10A.WT.HP_24H:K22
Species: Homo sapiens
Database: Harmonizome dataset Carcinogenome Chemical Perturbation Carcinogenicity Signatures
Description: tris(2-chloroethyl) phosphate 100.3 um perturbation at 24 h in MCF10A.WT.HP (Carcinogenome)
Set type: small molecule perturbation
Association: gene-small molecule perturbation associations by differential expression of gene following small molecule perturbation
Measurement: gene expression by L1000 assay

Increased expression (19):
ABHD4, MAMLD1, STAP2, SESN1, SNAP25, ZFP37, HBA1, NSG2, AGR2, COL11A1, RGS7, CRYAB, GNG4, NUCB2, ARHGAP24, GNA15, CNTLN, ABI3BP, ZIM2

Decreased expression (26):
DNM1L, MSN, BAG3, UFM1, DHRS7, CIAPIN1, RXYLT1, CAPRIN2, CRK, TIMP1, TSPAN4, MAP4K4, YARS2, NRIP1, UBE3C, TIPARP, CFAP298, RAP1B, CANT1, VWF, SLC20A1, EXOSC4, LAMP3, XPNPEP1, CDH5,
IFNGR2
